Set: nifurtimox-4953
Species: Homo sapiens
Database: Harmonizome dataset CMAP Signatures of Differentially Expressed Genes for Small Molecules
Set type: small molecule perturbation
Association: gene-small molecule associations by differential expression of gene following small molecule perturbation
Measurement: gene expression by microarray

Increased expression (99):
- ACSL5 (acyl-CoA synthetase long chain family member 5)
- AIF1 (allograft inflammatory factor 1)
- ANXA2P3 (annexin A2 pseudogene 3)
- APOLD1 (apolipoprotein L domain containing 1)
- ARHGAP33 (Rho GTPase activating protein 33)
- ARID5A (AT-rich interaction domain 5A)
- ASB1 (ankyrin repeat and SOCS box containing 1)
- ATF5 (activating transcription factor 5)
- AUTS2 (activator of transcription and developmental regulator AUTS2)
- BMP5 (bone morphogenetic protein 5)
- BORCS6 (BLOC-1 related complex subunit 6)
- CABIN1 (calcineurin binding protein 1)
- CALML5 (calmodulin like 5)
- CBX4 (chromobox 4)
- CD70 (CD70 molecule)
- CLCN7 (Cl-/H+ antiporter 7)
- COL11A2 (collagen type XI alpha 2 chain)
- CXXC4 (CXXC finger protein 4)
- DZIP1 (DAZ interacting zinc finger protein 1)
- FAM174B (family with sequence similarity 174 member B)
- FAM182A (family with sequence similarity 182 member A)
- FBXO40 (F-box protein 40)
- FLOT1 (flotillin 1)
- FOLH1 (folate hydrolase 1)
- FRZB (frizzled related protein)
- G3BP1 (G3BP stress granule assembly factor 1)
- GAS6 (growth arrest specific 6)
- GPR137 (G protein-coupled receptor 137)
- GRM6 (glutamate metabotropic receptor 6)
- HERC4 (HECT and RLD domain containing E3 ubiquitin protein ligase 4)
- HLCS (holocarboxylase synthetase)
- HOXB2 (homeobox B2)
- HPGD (15-hydroxyprostaglandin dehydrogenase)
- HPN (hepsin)
- ICAM1 (intercellular adhesion molecule 1)
- IDUA (alpha-L-iduronidase)
- INPP5J (inositol polyphosphate-5-phosphatase J)
- IRF1 (interferon regulatory factor 1)
- ITGA8 (integrin subunit alpha 8)
- JMJD4 (jumonji domain containing 4)
- KCND3 (potassium voltage-gated channel subfamily D member 3)
- KIAA0319L (KIAA0319 like)
- LAMC2 (laminin subunit gamma 2)
- LPL (lipoprotein lipase)
- LTBP4 (latent transforming growth factor beta binding protein 4)
- MAST3 (microtubule associated serine/threonine kinase 3)
- MFAP3L (microfibril associated protein 3 like)
- MFSD6 (major facilitator superfamily domain containing 6)
- MST1 (macrophage stimulating 1)
- NAG18
- NEFM (neurofilament medium chain)
- NME5 (NME/NM23 family member 5)
- NOL12 (nucleolar protein 12)
- OLFML2A (olfactomedin like 2A)
- OSGIN1 (oxidative stress induced growth inhibitor 1)
- PCNX1 (pecanex 1)
- PCOTH (prostate and testis expressed opposite C1QTNF9B and MIPEP)
- PDGFRA (platelet derived growth factor receptor alpha)
- PIP (prolactin induced protein)
- PKP1 (plakophilin 1)
- PLCB1 (phospholipase C beta 1)
- POMT2 (protein O-mannosyltransferase 2)
- PPFIBP2 (PPFIB scaffold protein 2)
- PPP2R1B (protein phosphatase 2 scaffold subunit Abeta)
- RAD23B (RAD23 nucleotide excision repair protein B)
- RBFOX1 (RNA binding fox-1 homolog 1)
- RERE (arginine-glutamic acid dipeptide repeats)
- RPLP2 (ribosomal protein lateral stalk subunit P2)
- RPS4Y1 (ribosomal protein S4 Y-linked 1)
- RPS6KA6 (ribosomal protein S6 kinase A6)
- RUSC2 (RUN and SH3 domain containing 2)
- S100A2 (S100 calcium binding protein A2)
- SCG2 (secretogranin II)
- SEMA3B (semaphorin 3B)
- SERPINB5 (serpin family B member 5)
- SGCD (sarcoglycan delta)
- SIDT2 (SID1 transmembrane family member 2)
- SLC12A4 (solute carrier family 12 member 4)
- SLC30A3 (solute carrier family 30 member 3)
- SLC34A2 (solute carrier family 34 member 2)
- SORBS3 (sorbin and SH3 domain containing 3)
- SRSF7 (serine and arginine rich splicing factor 7)
- SSX1 (SSX family member 1)
- SUGP1 (SURP and G-patch domain containing 1)
- SYDE1 (synapse defective Rho GTPase activating protein 1)
- SYN2 (synapsin II)
- TCF4 (transcription factor 4)
- TENT5C (terminal nucleotidyltransferase 5C)
- TMEM63A (transmembrane protein 63A)
- TNFAIP1 (TNF alpha induced protein 1)
- TP53I11 (tumor protein p53 inducible protein 11)
- TPMT (thiopurine S-methyltransferase)
- TTLL5 (tubulin tyrosine ligase like 5)
- UBE2I (ubiquitin conjugating enzyme E2 I)
- UNC93B1 (unc-93B1 regulator of TLR signaling)
- VPS9D1 (VPS9 domain containing 1)
- WSCD1 (WSC domain sialate O sulfotransferase 1)
- XRCC4 (X-ray repair cross complementing 4)
- ZCCHC14 (zinc finger CCHC-type containing 14)

Decreased expression (99):
ABCA12, ACSF2, ACYP2, ARHGDIB, ARID3B, ASH1L, BAG4, BMAL2, CBL, CBX8, CCDC186, CCNT1, CCZ1B, CGA, CHEK2, CHKB, CHML, CIDEC, CNNM1, CWF19L1, CYP26A1, DCAF13, DEAF1, DHX35, EFHD2,
ENO2, ERCC4, FGGY, FILIP1L, FKBP5, FRS2, GALNT12, GATA4, GDAP1, GEMIN8, GIT1, GNA13, GPR157, H1-4, H2BC10, H2BC11, HMBOX1, HP1BP3, HS3ST3A1, IFI27, IFI6, ISG15, ITGA10, JUNB, KCNMB3,
KRT8P12, KYAT1, LIN7B, LRIG1, LRP3, MCC, MDM4, MRPL44, MTMR12, MVD, MYO1E, NCSTN, NECTIN3, NKAIN1, PARD6B, PCSK7, PDK1, PGBD5, PGP, PHC1, PHEX, PLCD1, PLD2, PLEKHB1, POM121,
PRICKLE3, PRPH, PTPRU, RIGI, RNF113A, SIGLEC15, SLC12A9, SLC20A2, SLC25A23, SLC38A12, SPRYD7, STK16, TAF13, TEDC2, THBS3, TOM1, TRMT2A, VAV1, WARS2, WFDC2, ZNF211, ZNF747, ZNHIT2, ZSCAN31
